Organism: Homo sapiens
Source: Harmonizome dataset LINCS L1000 CMAP Signatures of Differentially Expressed Genes for Small Molecules
Set type: small molecule perturbation
Association: gene-small molecule associations by differential expression of gene following small molecule perturbation
Measurement: gene expression by L1000 assay

Increased expression (166):
1060P11.3 ABHD6 ABLIM1 ACKR3 ACTA2 ADGRG2 AKAP8L AOPEP APOBEC3G ASPN ASS1 ATF3 ATF5 BAG1 BAMBI BBOX1 BECN1 BMP4 BRCA1 BRD4 BST2 BTG2 C1orf54 CCL4 CCL5
CCN1 CCN2 CCNE2 CD37 CD52 CD55 CD83 CDH6 CDKN1A CDKN1C CEBPB CEBPD CEMIP CILP CITED2 CLDN1 CLGN COL1A1 COL3A1 COL5A2 COX7A1 CRIP1 CRYAB CXADR CXCL2
CYP26B1 CYP4B1 DDB2 DDIT3 DUSP10 EDN1 EIF1B EMX2 FBN1 FILIP1L FZD7 GABARAPL1 GADD45A GADD45B GAS1 GDF15 GNAI1 GNAS GNLY GOLGA8H GPX7 H1-0 H1-2 HERC5 HES1
HLA-B HLA-C HOPX HOXC6 ID2 IFI27 IFI30 IFI6 IFITM1 IGF1 IL6 IRS2 ISG15 JOSD1 JUN JUND KCNE4 KHDC4 KIF5C KLF2 KLF4 KRT17 LAMP3 MAF MAFB
MAGEA3 MBD4 MCAM MCOLN1 MEOX2 MIR22HG MOAP1 MT1E MT1M MX1 MXRA5 NAT1 NEAT1 NFKBIE NLRP2 NOTCH1 NR4A2 NUPR1 OAS1 OASL OLFM1 ORMDL2 PARP12 PEG10 PEG3
PER2 PLSCR4 PMAIP1 PPP1R16B PRKACB PTN RARRES2 RASGRP1 RBP1 REG1A RETREG2 RFC4 RHOB RIOK3 RUNX3 SAT1 SGK1 SIK1 SOD2 SPAG4 SPON2 SRSF7 STAT1 STAT4 SUPT7L
SYNE2 TAP1 TCTA TFAP2B TKTL1 TNFSF10 TOB1 TPPP3 TRD TSPYL2 TUFT1 UBE3B UCP2 VSNL1 YBX3 ZNF331

Decreased expression (158):
ABR, ADGRG6, AK4, AKR1B10, AKR7A2, AKR7A3, ALCAM, ALDH7A1, ALDOC, ANPEP, ANXA10, ANXA3, ANXA5, APOD, ASCC3, ASPM, AURKA, AUTS2, AZGP1, BASP1, BNIP3, BNIP3L, CA12, CA2, CAPG,
CASK, CAV1, CCNA2, CCNF, CD14, CD59, CDK14, CEACAM5, CENPF, CHMP6, CIAO3, CREB3L1, CRIM1, CRTAP, CRYBG1, CRYM, CSTA, CTSE, CX3CR1, CYP3A5, DAG1, DIP2C, DLGAP5, ECD, ENO1,
EPRS1, ERO1A, FBP1, FCGBP, FCHSD2, FERMT1, FHOD3, FSTL1, FUT8, GSTO1, HBE1, HEY1, HMGA2, HMGCS2, HPGD, HSD17B2, INPP4B, INSIG1, ITGA6, JCHAIN, KCNJ15, KCNN4, KIF14, KIF20A, KRT15,
KRT19, LAMA3, LGALS4, LOXL1, LTF, LYPLA1, LYZ, MAP1B, MAP4K4, MAPKAPK3, MARCKS, MEIS2, METTL9, MGLL, MLPH, MME, MMP1, MRTFB, MYOF, NME4, NQO1, NRCAM, OLFM4, OXTR, PAM,
PCLO, PFKL, PGAM1, PIK3R1, PIP, PKIA, PLCB1, PLK1, PMP22, PPA1, PPARG, PRKCA, PRKCB, PROM1, PRSS2, PRSS3, PSCA, PTPRN2, RDX, RGS2, RHOBTB3, SCD, SCGB1A1, SEPHS1, SERPINE1,
SLC16A3, SLC19A1, SLC35F2, SLC37A4, SLC5A3, SLIT2, SMAD1, SMAD3, SNX10, SORD, SPDEF, SPINK1, SQOR, SRPX, STEAP1, SVIL, TBC1D5, TBL1XR1, TCFL5, TCN1, TFF1, TFF3, TGFBR2, TM9SF3, TMEM158,
TNIK, TOP2B, TPBG, TSPAN4, UGT2B15, VCAN, WNT5A, ZNF395

Gene list: BRD-K21680192_mitoxantrone_PC3_24_h_1.11_um
